Organism: Homo sapiens
Source: Enrichr library RNAseq Automatic GEO Signatures Human
Set type: genes differentially expressed between conditions of a GEO RNA-seq study

Up-regulated or higher (250):
FHIP2B MANF RASSF4 PPP1R3E MX1 ATG16L2 MTRNR2L12 TSPOAP1 MAN1B1 WASH5P JMJD7-PLA2G4B TTC14 CSAD MYO1F DNAJB9 PAQR6 TXNIP AMH MSTO1 HYOU1 SUCO NSUN5P2 LEFTY2 NSUN5P1 NPEPL1
DPH7 IGFBP3 DERL3 GOLGA8B CBLN3 CHTF18 TMEM198 COL6A4P2 NPIPB3 CENPT FN1 TRIM52 BRICD5 SLFN11 HSPA5 CDK5RAP3 SPPL2B MATCAP1 DCAF8 WNK2 C21orf58 EML6 WASH6P GOLGA8A ERO1B
HEXD MRNIP MAN2C1 THEMIS CLK1 UNKL ANKHD1-EIF4EBP3 MST1P2 CCDC78 APBB3 GOLGA6L7 CACNB1 TBC1D27P KLHL17 DDX17 GIGYF1 MAMDC4 WASH2P HYI ANKRD36 OGT ABCG1 ZNF740 PIP5KL1 TMEM181
TUBGCP6 TNPO2 NPIPB15 ARGLU1 IVD NANS LENG8 RP4-800G7.2 TMEM198B PECAM1 PHF19 RSRP1 TARBP1 CXCL10 SECISBP2 FKBP11 SCX DDX12P AP000769.1 TRAF1 WDR90 RTEL1-TNFRSF6B TSC1 CDK10 NLRP1
IFFO1 PTPN7 HLA-DRB3 KHDC4 LUC7L GOLGA2 ARHGEF39 AKAP17A PI4KAP2 DDX11 IRF9 HDAC6 FBXL8 CCDC74B IFI6 SEC31B FAM193B ZNF692 GBA2 IFI44 H6PD KIF18B SEMA4D MTRNR2L11 P2RX1
SNAPC4 CREBZF PIF1 CALN1 AP4B1 MTRNR2L8 PDIA2 RHOT2 TNK2 PGM3 MTND5P10 DOK3 DENND6B FAM219B SRRM2 ECPAS ABCA7 ST6GALNAC6 CLK2 ARFGAP1 CCDC149 SNRNP70 FAM156A IL11RA MXRA8
SMARCD3 CCL5 NDOR1 ANAPC2 MBD6 PAN2 MICAL2 RAB15 PABPC1L MT-ND5 ZNF83 ZNF276 TBC1D3G SEC16B CEL CHKB CRELD2 MYLK2 HSF4 ANKRD23 METTL3 ZFC3H1 HLA-DRB1 MIGA2 MTRNR2L6
LY6G5B AP000347.2 ZP1 ARMCX3 RP11-726G1.1 TAFAZZIN WHRN KIFC3 FICD PI4KAP1 MICAL1 DENND2B TAF1C RHPN1 PILRB SEC61B ADAMTS2 XAF1 IL32 ANKRD36BP2 STS AHSA2P SYTL1 TMEM39A SUGP2
HNRNPH1 CAPS CDCA3 SH3GLB2 SULT1A1 PDIA4 MST1 HLA-DQB1 AMY2B CCNL2 YJU2B PLPP5 RP11-432B6.3 GTF2IP20 GMPPB STAG3L5P CTNNA2 TPTEP1 PVALB PDE1B HLA-DRA AGAP6 MX2 TMEM255B MTRNR2L1
IQGAP3 AP1G2 RALGPS1 EME2 ZNF767P PARVG GABBR1 CUL7 PGGHG MZF1 RAB26 UVSSA CPT1B BX004987.1 L3MBTL1 RP11-22B23.1 KCNN3 PPOX RP3-509I19.1 HLA-DQA1 MTRNR2L4 MT-ND1 KIFC2 MTRNR2L10 UBXN11

Down-regulated or lower (250):
ABHD14B, ABHD17C, ABHD2, AC114755.7, ACADM, ADA2, ADARB1, ADD2, ADD3, ADH5, AEN, AGK, AHNAK, AIF1L, AK4, ALDH3A2, ALDH5A1, ANXA7, APOBEC3B, APOBEC3C, APP, ARHGDIB, ARHGEF3, ATP6V1B2, BACC1,
BCL2L11, BLNK, BMPR2, BTK, C1QBP, CADM1, CALHM6, CAMK2D, CAV1, CAV2, CCL3, CCL3L1, CCL3L3, CCND1, CCND2, CCR1, CD38, CD44, CD68, CDC42SE2, CDK6, CDKN1A, CEP41, CERS6, CHD3,
CHEK1, CLU, COPS3, COX10, COX15, CPNE3, CTD-2545G14.7, CTDSP2, CTSH, CUTC, CYBB, CYP26A1, DIP2B, DOCK10, DPF3, DPY19L1, DPYSL2, DPYSL3, DSG2, DSP, DTX4, DUSP1, DUSP5, E2F2, EEF1A1,
EIF4A1, EPAS1, EPB41, ERN1, ETFA, F2R, FAM174B, FAM234B, FCRLA, FES, FGF13, FOS, FTL, GAB2, GEMIN4, GFRA1, GHITM, GIMAP8, GJA1, GJB2, GLUD1, GOLGA8S, GPCPD1, GPRC5D, H3-3B,
HELZ, HMCES, HMG20A, ID3, IGF2BP3, IGLL5, IGLV2-11, IGLV2-14, IQGAP1, IREB2, ITSN1, KBTBD8, KIF11, KIF1B, KLF11, LAIR1, LAMC1, LAMP5, LAPTM5, LRATD2, LRRC75A, LYPD6B, MAL2, MARCKSL1, MAT2A,
MBNL1, MCM6, MCMBP, MDM2, MEF2C, METTL16, MICU1, MME, MORF4L1, MRPL19, MRPS16, MXI1, MYH10, NALCN, NCOA3, NCOR1, NDUFAF1, NOLC1, NPNT, NRAS, NTRK3, ODC1, OSBPL1A, P2RY6, PAK6,
PAPSS1, PCGF5, PCGF6, PCNA, PDCD4, PDE5A, PDLIM1, PEG10, PELI1, PERP, PGAM1, PHF6, PIM2, POT1, PPA1, PPIF, PPP1R15A, PRDM1, PRDX3, PRIM1, PRPF8, PTEN, RAB30, RAB4B-EGLN2, RNF122,
RNF125, RP11-408P14.1, RPA1, RPL23AP42, RPL26, RPL5, RPS13, RPS14, RPS15A, RPS16P9, RPS18, RPS23, RPS24, RPS4X, RPSA, SCAMP1, SCAMP5, SEC11A, SECTM1, SF3B3, SHMT1, SHOC2, SIRPA, SIRT1, SKA2,
SLC16A9, SLC17A9, SLC6A15, SMS, SNRPA1, SNRPN, SNTB1, SNURF, SPESP1, SPINT1, SPTB, SRC, SRGN, ST8SIA2, STAU2, STK4, STON2, STRADB, SVIP, SYK, TBC1D9, TCEA1, TCF4, TCN2, TENT5C,
TFAM, THOC3, TMEM255A, TMEM54, TMEM59, TMPO, TOP3A, TP53INP1, TPP1, TPPP, TRUB1, TSPAN7, TUBB, TXNRD1, UBB, UBE2G1, UCP2, UNC13C, UNG, WASF1, XCR1, YWHAE, ZFAND6, ZMAT2, ZNF714

Gene list: Phf19 Promoting H3K27Me3 Deposition GSE135895 1
Study: GSE135895
